Set: GSE93309_2_v_0_prmt1_mouse
Species: Mus musculus (genes given as human orthologs)
Database: Harmonizome dataset RummaGEO Gene Perturbation Signatures
Description: light control strain mix background osteosarcoma age post natal day 299 wild type cells vs light prmt1 ko strain mix background osteosarcoma age post natal day 299 / cells (RummaGEO, )
Study: GSE93309
Link: https://rummageo.com/term-search?q=GSE93309
Set type: gene perturbation
Association: gene-gene perturbation associations by differential expression of genes across RNA-seq samples from NCBI GEO
Measurement: gene expression by RNA-seq

Decreased expression (1282):
THBS1, SMYD2, PFDN2, BOLA1, PTTG1, CMC1, BCAS2, NT5C3B, RNF149, RPL13A, BAMBI, WNT5B, MGMT, BASP1, TIMM8A, SHISA4, GLRX5, TAF6, SYN2, EID1, TMED3, SUGCT, CEP20, EEF2KMT, PDE6D,
ADAMTS14, MMGT1, KRT7, ANAPC13, SNX5, RPL27, MTFP1, MAPKAPK2, DNAJC19, TAF13, NCBP2AS2, MAGOHB, NMU, POC1B, NOL12, NXPE4, NDUFS6, SLC39A11, MIS18A, FBXL17, BBIP1, SDHAF1, STX6, TIMM17B, PTGES3L,
EPOP, SEPHS1, MAPDA, TTC23, COX7C, PRADC1, RSRC1, AVPR1A, VIPR1, PFN2, MED29, COA8, XXYLT1, MAP2K5, ATG10, MRPL13, ATXN7L3B, DLX1, ZDHHC4, CABLES1, NDUFB4, USP46, SNAPC5, UBE2E2, ADGRL3,
PIGP, UBE2J2, MRPL50, GNE, HMGB2, EVA1A, PRKAR2A, GPS2, TIMM17A, DCTPP1, RBIS, MAP2K4, GCSH, DHFR, SMCO4, CDKL1, SPIDR, ALG14, FGD1, CMPK1, GABRB2, MIF, LGALSL, WRAP53, MRPS33,
GNB1L, TMEM185A, CIRBP, MRPS17, DIABLO, ZRSR2, FAM216A, TRMT2A, CHLSN, MAPK12, GNPAT, C2CD5, PPM1A, RAP2B, GNAT2, RPS19, PPP3CC, UBE2F, KMT5C, BRCA2, GDAP2, FABP5, S100A6, PSMD9, RNF187,
DPY30, PCBD2, BAG2, TIMM9, L3HYPDH, CRACD, COX6C, DPF1, TDG, UQCC2, KRAS, UQCC6, MED11, TAGLN, SDF2L1, LSM6, AASDH, RFESD, PIP4P2, VGLL3, CD93, RHNO1, NREP, MLLT1, CDK10,
MRS2, TRAPPC1, COA3, HSD17B8, C15orf40, GPR176, PRSS23, MRPS18C, SCX, RABAC1, DENR, GALNTL6, DET1, MRPS7, CD320, HLCS, ABITRAM, LRRC73, DYNC1I1, IER3IP1, FAM185A, RPL36, ATP5MF, HOXD8, PANK1,
WDR13, PRELID3B, FAM204A, NIPA2, UBL5, ATRAID, RBX1, CZIB, SMIM8, EDF1, SLC25A32, CYB5B, LOXL1, ANKRA2, COXFA4, TMEM218, OPN3, SNRPG, HDGF, COX7A2, TTYH3, POLR2F, PDZD4, FEZ2, RGS4,
UST, ZFP41, GLIS1, HOXB7, VAX2, P3H4, EIF4G3, NDUFB7, VKORC1L1, HRAS, FKBP1A, TMEM242, RPS17, EMC8, TPRKB, WDR25, FANCE, CCNQ, ARPP19, ZCRB1, ING5, EVL, NPM3, APRT, PCED1A,
COX16, TNIP3, SLC25A43, PLEKHG2, CDC26, TCF19, TIMCC, NDE1, TUBGCP2, MAP2K2, CHFR, CHMP3, METTL26, TOP1MT, GEMIN2, GAS2, MED14, MRPL53, HIGD1A, GALNT10, ZNF251, RPS24, BORCS5, EIF1B, YIPF6,
UQCRB, RPL38, AKR1A1, PPID, APOO, FBXO8, GRIK2, RPL22L1, FZD6, SDHAF4, SNRNP27, SLC9D1, BCL7C, RPS26, SMIM11, FSAF1, MYL4, SIVA1, MAMDC2, COX19, RAD51C, TMEM265, KLHL22, ZNF474, HEMK2,
ARHGEF9, RNF141, CFAP298, PPIL3, NEK4, ARPC5L, FAM162A, AVEN, RBM4, EDEM1, BDNF, COX7B, RPS13, CACNA1C, HSF1, GNPNAT1, DEXI, TNFSF18, SNX7, FAM131B, MPZL1, DNAJC15, SELENOF, MEMO1, HASPIN,
TXNDC17, TOMM7, C11orf58, FKBP11, YBX3, DCUN1D5, TMEM68, LSM10, NDUFB10, CDH3, FECH, RNFT1, KLHL5, ZIC4, CCL17, HCFC1R1, NDUFA13, MGAT2, EXOSC6, PDZD11, MLEC, ATP5MJ, PKDCC, TGIF2, NIP7,
MIX23, OPA3, WDR90, GNA14, ASF1A, FAM149B1, MICOS10, ATP5PF, SIAH2, RPA3, UQCRQ, SCO1, UBE2N, VHL, C2CD2, BCCIP, ELOB, UXT, POLR2K, ETV6, TMEM11, IMMP1L, MRPS12, MRPS26, SRP14,
TXN, HOXA10, SRL, PGLS, ATP23, BLOC1S5, NTSR2, PYURF, UBE2A, NIPA1, PCDH18, CDK2AP1, RPL36A, DAP, PANK2, ZDHHC6, ATPSCKMT, ANGEL2, TCEAL8, TMEM167B, ADAM19, FGGY, NDUFB5, SRD5A3, HAS2,
SPATA9, RAB6B, RPS6KA2, COX11, TAF11, MYDGF, ITGB6, PDCD5, CHCHD4, NMNAT3, CDC123, RPL23, TEX30, MND1, ERCC6L2, ORC2, MTFR1, SENP5, PRSS53, ATP5MC2, RFTN1, PHF7, SAP30, C4orf46, CMC2,
GTSF1, MTSS2, BEX3, SWI5, SAC3D1, LAGE3, CGGBP1, METTL8, ACTA2, FHL1, RPL29, FAM174A, NCBP2, DTWD1, CDH18, HYAL2, CENPL, MMS22L, CDR2, FZD5, TMEM230, POLR3H, HMGB3, WDR27, PIN1,
KALRN, BCL10, DNAJC9, EEF1AKMT1, LIPT2, CCDC12, SKA2, REPS1, ERCC4, PSTK, GOLGA7, IRAK1BP1, ECHDC3, CTDSPL, HHEX, ATP5IF1, MARCHF5, SATB2, TSNAX, MAX, GPHRA, RCOR2, TMED2, GDF11, GSTCD,
UBE2D1, SNU13, VTI1A, MCPH1, SEPTIN5, HMG20B, FAXC, HOXB3, JPT2, KEAP1, THTPA, PDXP, ATG16L2, POFUT3, CRIPT, RPL28, CAVIN4, BCL7A, MCAT, DCTD, GREB1, RBM7, NFYB, C10orf143, TOR1A,
CENPM, RPL21, DYNLL1, MICOS13, TMEM64, TNN, GEMIN6, FAM174C, SDHAF2, POLR3G, SLC38A4, LFNG, MRPL37, LSM3, ZNF689, SLC36A4, ASB4, MATCAP1, EXOSC8, METTL4, UBE2M, KRTCAP2, ST7, SNRPE, SLC16A11,
SRP19, PIGF, ANKRD6, UBAC1, DTD2, ASF1B, MYCBP, AOC2, TMEM38B, NDUFAF4, AGPAT5, CLPTM1L, CFAP20DC, DFFB, FBXO4, RFXAP, MLLT11, MYL9, DMAC1, NDUFB3, LYRM2, LEPROT, CCDC127, RUFY3, RPL34,
COMMD2, KIAA1328, LSM8, IGFBP7, NDUFB11, NT5M, XTBD1, HOXB2, TMEM219, NXT1, SGMS1, ARL15, GSKIP, GTF3A, SERTAD4, TMCC2, CYP2U1, JPT1, ENY2, TSACC, KAZALD1, HMBS, MRPL51, C14orf119, UBE2E3,
TIMMDC1, TSEN15, RPP14, ARL3, STX16, LLPH, TPGS1, DENND4B, TUBE1, CLDN20, SPRYD7, LURAP1L, SPTSSA, CYRIB, CHCHD1, HMGN2, NTMT1, POLB, VMA21, SMS, ZMYND19, SS18L2, MSRB3, DYNLT2, SUMO2,
NOPCHAP1, DUSP19, PCNX4, TMEM258, TBCA, MPC2, ALG13, OPTC, GNB1, BZW2, C8orf82, TMEM106C, PITRM1, GTF2H5, TMEM126A, MRPS14, SLC25A16, TMEM79, MRPL33, CCDC50, PTMA, C5orf63, SEM1, CDCA3, ALCAM,
CHRAC1, PLA2G12A, MRPL48, RPIA, BMI1, ALG5, SNTA1, RWDD4, HINT1, MSL3, NTPCR, DTYMK, PBK, USP50, ELOC, RFC5, TIMM21, RGS19, PPP1R8, SLC35D4, H3C13, RFTN2, RPS8, SEC61G, MPG,
STX8, ASB8, ZCCHC10, CD24, SH2D5, TPD52L1, ACP1, ZMAT3, TRIM45, SF3B6, MRPL36, PARD6G, TRAPPC2L, NCAPH2, CNN1, TGFB3, E2F3, AP2M1, NEURL2, LYSMD2, PREX1, SRSF9, PALM, COMMD1, LAMTOR3,
RNASEH1, ZNF239, SAXO2, MTMR1, MRPL54, MOB3B, RPS23, UBE2Q2, RBM3, KAZN, ERP29, ISY1, KIAA2013, POLR3K, IFT43, TWIST1, RAD51D, UCHL3, TSLIG2, TPM4, ACAP3, CCDC62, CIBAR1, MARCKSL1, FUNDC2,
ARL1, RBMS3, NOA1, PPIF, LYRM4, RPS15, OTULIN, TMEM97, AFMID, ST7L, RPL26, RPL24, CNIH4, TTLL10, UNC5C, MRNIP, BEND6, MYL6, AEN, MPPE1, CEBPZOS, ANKRD34A, KLHL29, TMEM98, CNIH1,
KIAA1671, RAD51AP1, ENTPD6, GALNT11, CTHRC1, UQCC5, LYPLAL1, OGG1, POLR2H, NT5C3A, CCDC43, ABHD13, CCNA2, RPL37A, DERL2, BTBD1, MRPS10, RPL23A, NR2F6, PLPP5, ATP5MC1, GABPB1, PTS, MRPS16, BEND3,
HDDC2, C1orf53, GATC, NCK2, LRP8, SCYL3, SPC24, H2AZ1, PPP2R2D, EXOSC5, TASP1, SERGEF, PTDSS2, POP4, RIPK2, MRPS23, PPP6R2, POLE4, FOXG1, ULK2, SEC61B, TMEM39A, UBE2D2, SNX25, MAB21L1,
C2orf42, DLX5, RPS25, PCLAF, TRAPPC6B, LSM11, RAD1, C1QTNF12, PBX2, SH3BGRL3, CENPX, ZCCHC17, MED30, SERP1, UCK2, CENPW, PDGFC, KCNK2, POLR1H, COMMD3, BACC1, UQCRH, HSPB6, SLC20A2, RPL35A,
PAXIP1, ISOC1, CKS2, CLMP, MB21D2, PPIL1, FMN1, PHEX, LARGE1, KXD1, DENND1A, GOLT1B, EFCAB11, METTL5, RPS27A, MFF, AUP1, UBE2D3, ADO, DESI2, LYAR, KCNIP3, GXYLT2, GOLPH3, PFDN4,
MAPK11, UPF3A, ASB5, KCTD13, RPL35, CDC37L1, PRKACA, PEX5L, IFTAP, LRRC4C, SLC43A1, INO80E, FAAP20, PGAM5, UBL4A, NUAK1, NOTUM, ZSWIM7, SRM, NUDT6, TYMS, OTUD6B, EMG1, TMEM260, FASLG,
CHPT1, PARL, PFDN6, FGFR1OP2, SEMA3A, PIH1D1, POFUT4, CENPU, TGDS, SNRPD1, METTL22, NDUFB6, RPL22, RPL32, CCNE1, ENKD1, KCTD12, C11orf24, ITGB1BP1, CBFB, CSRP1, RPS18, STX2, ABRACL, RDH10,
GINS2, INPP5A, MSI1, FGF5, COX14, PSMG3, WDFY1, PTRHD1, TRABD, E2F5, DBI, RPL30, KDELR3, ATF1, FAAP100, ACYP2, S100A11, GFER, DAD1, SMAD6, EEF1E1, CDKN2C, TCEA2, PTH2R, PCTP,
SPSB4, NDUFA3, RPS16, LRR1, EEF1AKMT2, CYCS, SEC16B, MRPS11, THSD7A, HS6ST1, ARPC5, NOVA1, DCP1B, NDUFS4, ST3GAL5, CDV3, COQ10A, TMEM18, PBDC1, COX20, IRX5, HSPE1, TMEM47, MED10, AK3,
ZNF213, MRPL20, NFIX, ATP5ME, RPS11, PHB2, SMAD5, NAA20, C1QTNF3, ATG5, PPA2, CISD1, RPL14, CMAS, RPS15A, METTL25, THAP7, TMEFF1, PSME3, LRRC40, MACIR, C1orf50, GTF2A2, CGRRF1, FANCL,
SUMO3, SIRAL2, OSGIN2, C1D, NFKBIZ, TBPL1, EIF2D, ADAT2, STARD7, FBXL6, CATSPER3, KNSTRN, TBCCD1, MRPL41, DPH5, SLC30A5, TRIM39, RFC2, EIF1AX, URI1, WDR83, CHCHD3, NUDT8, RALA, FAM229B,
TRAM1, ATP5MC3, WASHC3, DNAJC24, UBIAD1, SLC30A9, SNX3, HROB, MCM9, RAB12, RNF138, PSKH1, HAUS4, CTXND1, DYM, C1orf74, EDN1, RPS20, NDUFA12, TLCD1, RANBP1, ERH, TXNDC11, NUF2, POLR2I,
GCM2, PRR5L, PRMT7, TMED8, FAM107B, OSTN, PARPBP, MARS2, TPST1, IFT20, NME6, DPM3, BCDIN3D, PLAC8, C18orf32, MRPS25, TMEM65, C22orf39, NAA38, RAB11FIP3, NOP10, HOMER1, MPHOSPH6, MBP, ARL6IP6,
L2HGDH, CDC42SE1, MANF, TMEM167A, CEP78, SNAPIN, SKP2, CFAP68, GID8, CISD2, LRRC20, BTBD2, CCZ1, PCNP, IL1R1, SDHAF3, E2F4, RPL27A, SSX2IP, SET, MINDY3, SPINK13, ANKS1B, ADGRA3, RNF157,
RXYLT1, TMEM41A, MINPP1, DDAH1, TMCO1, PFDN5, ALKBH3, PIN4, SLIRP, EXOSC1, ORC6, ACYP1, UFM1, B4GALNT4, YDJC, C1orf52, MTUS2, INPP4B, SLC52A2, COX6B1, SPATA24, RGS10, PEX39, ABHD17C, PTDSS1,
RAD54B, RPL31, DNAJB14, MRPL42, FAU, NDUFA5, PHPT1, TNFRSF11B, SP8, TLNRD1, MECR, JOSD1, FAM53B, TSR2, RBM17, AP4S1, ARMC1, CHURC1, C1orf116, NF2, RRP8, SELENOT, DEPDC1B, NEURL1B, CCDC71,
NLN, MRPL55, VEZT, JOSD2, SSR4, CHCHD7, SLC33A2, DR1, TMSB4X, NDUFB1, LSM12, PKD2, PDAP1, EBAG9, MXD3, COX18, CEMIP2, SIN3B, CCDC167, MSRB1, MTCH1, BPGM, MRAS, NTAN1, RPLP2,
RAMAC, STK39, SNX12, HEY2, NDUFS5, CCNJ, LRRC45, EIF4E2, BIRC5, PBX3, TTC32, MAD2L1, AK6, RWDD1, MPC1, DEDD, TPRG1, TIMM10B, MEX3A, PPIC, SF3B5, NENF, ZNF475, PALS2, MACROD2,
FUNDC1, PEX11B, SINHCAF, NT5DC2, TCF3, PDCD6, RBM8A, IFRD2, FBXO9, SMIM26, APLN, FBXW5, NDUFB9, ZNF655, TRDMT1, RHBDL1, DUT, NUDT21, DSTN, RGS17, OST4, NUDCD2, HMGN3, BRI3BP, LARP1B,
RPS14, WDR83OS, ZNF503, ACTG2, MPV17L, HOXA1, PSMG4, SSU72, NUDT14, CUL4A, RNF150, METTL9, ZNHIT3, RHOJ, POP5, POLR1D, MLF2, BNIP1, SNRPD2, RPL39, REXO2, RPS28, C1orf174, SLC25A33, GPN2,
RAP2A, GMCL1, C8orf76, CIAO2B, APBA1, MRPL18, JPH1, LSM5, MTRES1, SLC25A47, TRMT112, SMIM19, GCNT4, LSM2, PYCR2, FST, PAM16, PSMG1, TMEM147, NDUFAF2, UMAD1, HSBP1, PIGBOS1, C1orf21, TWSG1,
NOCT, ATP5MG, COQ2, ANGPTL2, CCDC122, MRPL57, PTP4A1, LSM7, MRPL10, SUB1, PERP, SPCS1, MTA1, HILPDA, GTF3C6, ORAI3, KCNAB2, TXNL4B, ARPC4, CDCA5, NACA, TIAL1, PIGA, CILK1, HTRA2,
RHOBTB1, P4HA3, THOC7, RRP15, RPL36AL, C21orf91, CRLS1, ZBTB14, UBE2I, CACNB1, RCAN2, SSR3, SPINDOC, C3orf38, TDP1, MED21, EN1, GASK1B, NDUFA6, E2F8, GLB1, NPEPL1, CFL2, EXO5, BLOC1S1,
VASP, UBE2Q1, KCTD17, MAP3K10, HINT3, BET1, TMEM107, DPP8, ADAM12, C19orf12, CLEC12A, SGPP1, GLRX2, ADPGK, RPS6KB2, GINS3, KICS2, FAM217B, RAD23A, ZNF827, PDF, KTI12, IL33R, TMEM123, TYSND1,
CXCL12, TOMM20, SSPN, MRPS21, WWOX, MMACHC, PTMS
